Set: BRD-K19227686_-666_MCF7_6.0_h_10.0_um
Species: Homo sapiens
Database: Harmonizome dataset LINCS L1000 CMAP Signatures of Differentially Expressed Genes for Small Molecules
Set type: small molecule perturbation
Association: gene-small molecule associations by differential expression of gene following small molecule perturbation
Measurement: gene expression by L1000 assay

Increased expression (13):
- TSC22D2 (TSC22 domain family member 2)
- APBB2 (amyloid beta precursor protein binding family B member 2)
- MAMLD1 (mastermind like domain containing 1)
- EZR (ezrin)
- ATF3 (activating transcription factor 3)
- ESR1 (estrogen receptor 1)
- ELOVL5 (ELOVL fatty acid elongase 5)
- GEM (GTP binding protein overexpressed in skeletal muscle)
- KRT81 (keratin 81)
- SFRP1 (secreted frizzled related protein 1)
- SLC19A2 (solute carrier family 19 member 2)
- 1060P11.3
- ALOX5 (arachidonate 5-lipoxygenase)

Decreased expression (5):
ADD3, CEACAM5, CSTA, KCNJ16, SPARC
